CPC012 VCAP 24H-BRD-K82971429-10.0
Homo sapiens, Enrichr library LINCS L1000 Chem Pert

Set type: genes differentially expressed after treatment with a drug or compound
Resource: https://clue.io/

Up-regulated or higher (22):
- BMP1 (bone morphogenetic protein 1)
- ARHGAP26 (Rho GTPase activating protein 26)
- CHRDL1 (chordin like 1)
- ERG28 (ergosterol biosynthesis 28 homolog)
- PKLR (pyruvate kinase L/R)
- PPP1R14B (protein phosphatase 1 regulatory inhibitor subunit 14B)
- ADCK2 (aarF domain containing kinase 2)
- B9D2 (B9 domain containing 2)
- NOX4 (NADPH oxidase 4)
- SOS2 (SOS Ras/Rho guanine nucleotide exchange factor 2)
- ARHGEF3 (Rho guanine nucleotide exchange factor 3)
- HNRNPA3 (heterogeneous nuclear ribonucleoprotein A3)
- TAF1D (TATA-box binding protein associated factor, RNA polymerase I subunit D)
- TM4SF1 (transmembrane 4 L six family member 1)
- DPT (dermatopontin)
- CALU (calumenin)
- CDKN2D (cyclin dependent kinase inhibitor 2D)
- AKT1 (AKT serine/threonine kinase 1)
- ACSF2 (acyl-CoA synthetase family member 2)
- CASKIN2 (CASK interacting protein 2)
- EPS15 (epidermal growth factor receptor pathway substrate 15)
- NPRL3 (NPR3 like, GATOR1 complex subunit)

Down-regulated or lower (27):
KCNK15, ALOX12, ATRN, RECK, ALOX5, CPOX, ATP6V1D, CENPC, KANSL1L, FOLH1, CD33, CCKBR, PCMT1, LDAH, CCND2, BZW1, EED, ARL1, CNOT4, GABRG2, CPNE6, OXCT1, ZNF862, ANKRD36BP2, CDS1,
EML3, PGRMC1
